Gene set: BC-40-TU13_10uM (part 2 of 2)
Species: Homo sapiens
Database: Harmonizome dataset NIBR DRUG-seq U2OS MoA Box Gene Expression Profiles
Description: Dose=10uM, N-(4-(4-Methyl-1-piperazinyl)phenyl)-9-acridinamine, alpha2C-Adrenoceptor Antagonists;ADRA2C antagonist targeting ADRA2C (Novartis, 540335)
Link: https://pubchem.ncbi.nlm.nih.gov/compound/540335
Set type: drug perturbation
Association: gene-drug perturbation associations by differential expression of gene following drug perturbation
Measurement: gene expression by RNA-seq

Decreased expression, continued:
HERPUD1, HINFP, CSTF2T, RTN4R, KBTBD2, S100PBP, BAG1, CCDC24, TERF2, ACOT1, CDPF1, C15orf61, ZNF747, MICALL1, ZNF703, KIF23, SUOX, POLR2D, CRKL, AP1G1, SACK1D, KBTBD4, CDK10, C19orf25, DEAF1,
RRP36, PHACTR4, FBXW2, ZFP36L2, ABLIM1, CD70, C6orf47, SALL2, FDX2, WDR73, TP53BP2, FDXR, MTMR14, RAB35, CREB5, THOP1, RAPGEF2, NAA40, NIT1, RPUSD2, RFX5, RAB26, PUM2, IVNS1ABP, CTDP1,
FLYWCH1, ETF1, RTL10, TNRC18, FOXK2, SMURF2, TREX1, LPCAT1, TMEM200C, TOP3B, ZNF689, RNF138, CHKA, URGCP-MRPS24, MRGBP, MTUS1, PPAN-P2RY11, SNX5, DNAJB12, GEMIN7, POLA2, UBIAD1, GSDMD, PPIF, REPIN1,
NBPF1, MAP3K3, ATG4B, BAZ1B, SQLE, NAB2, HSD17B4, ZNF16, STARD8, ZBTB45, TTPAL, ASB6, MDFI, NAIF1, PMPCA, TANC2, GTF2IRD1, LOC102724023, DOLPP1, SLC19A1, CDKN1B, SNUPN, ARHGEF10L, RNF34, LTV1,
ACOD1, CSNK1G2, RIMS3, NXN, ZNF174, DUSP18, IKBKB, ANKRD11, POLR1A, ZNF205, RXRB, PHLDA1, TSKU, LRRN1, RCCD1, MIMS1, PHETA2, WFS1, ENKD1, FANCE, IFNGR1, CCNA2, DIDO1, PRKAB1, SNN,
TUBD1, LCAT, SRSF4, SOX17, LYPD1, CSKMT, MAST3, WWC1, ARL4D, SIX5, SEPHS2, PTPN18, IRF1, PDGFA, GPBP1, ZXDB, SOCS1, DCUN1D2, NPIPB5, ESPL1, TBC1D13, ZRANB1, PEX11B, SPSB1, PHRF1,
MAP2K7, ADGRE5, STK11, CDC6, MSMO1, FRMD5, PPP1R10, FAM89B, MOGAT1, BNIP1, MGME1, PELO, PLCD1, PRR14, NUBP2, GPN2, TMEM60, BRICD5, OSBP, IFFO2, VEZF1, AFG3L2, ATP1B1, ZNF7, ARID3B,
RAB1A, MED8, CHD4, MIURF, MAFG, YY1AP1, TEAD3, NKAPD1, KIF11, ELL, TRIM37, POGZ, MRPL10, GATAD2B, PRCC, HDAC7, RAP2B, RNF216, KRIT1, G3BP2, TTF2, TXNDC11, SMARCB1, TCHP, PDCD7,
KAT6A, GGA2, RECQL5, MAX, PLEKHG2, PSMG4, SUGP2, RPUSD4, SAT2, RHBDD3, HEXIM1, PLK3, LAMA5, EPOR, BCL2L11, POM121C, DYRK2, TRMT10C, TYW2, MAGI1, EEPD1, UBE2O, ELAC1, SSH1, TOR2A,
MEF2D, LFNG, ASXL1, WHR1, ALKBH4, MRFAP1L1, PER3, SH2D5, CSNK1G1, MIOS, GSN, DEXI, UMPS, DCLRE1B, PPP1CC, MAMDC4, DDX24, MXD3, MIGA2, E2F7, ZFHX4, HOOK2, OTULIN, SFT2D3, AUNIP,
ZFYVE27, BANP, NR3C1, DHODH, KHNYN, MRPS18B, HAGHL, PLEKHJ1, MAGED4B, DAPK3, WDR33, ADGRD1, BRAT1, LPCAT3, TCF7L1, ZNF766, ALDH1B1, ADORA1, MED13, BOD1, MRPL12, CES2, RNF24, MAVS, EHMT1,
TADA2B, ATMIN, EPHB3, C1orf198, WDR24, OGA, DHX36, CDK11A, URB2, PRAG1, ANKZF1, EPHB4, ZNF609, RETREG3, BCL2L1, E2F4, SART3, REEP4, PROC, C22orf39, DCBLD1, LYSMD4, SDAD1, TECPR1, ZNF473,
LIN7B, SPTAN1, ZBTB35, PNN, PNMA1, YPEL3, CRYBG2, PFKFB4, RABIF, PISD, DDX56, RGS12, HDGFL2, ZFAND5, TMEM79, IGSF9, RGMA, CRY2, ZMIZ1, PTP4A3, PTRH2, CASKIN2, FLCN, SMAD6, CCAR2,
HR, KLF10, CCDC32, ZC3H3, TGIF2, MMP24, FANCC, TRADD, ING1, HOXC13, FZD1, NSUN4, DUSP2, ARFIP2, TIGD5, NOB1, SH3BP2, SCD, LRRC37B, TRIM56, CKAP2L, RAB22A, BCL2L12, CACNB3, E2F2,
CUL1, ETS2, FEM1B, CCSER2, DDX11, THEM6, TBC1D14, WTAP, CSNK2A2, HMGCR, USP22, NAPRT, NREP, SLC26A6, POLR1B, PPP4R1, TTC23, PATZ1, GLI3, UBALD2, NME3, ZBTB22, C12orf43, SCAND1, ARHGEF17,
RAB11FIP4, IMPA2, RBM48, NSMCE3, PRRC2A, RAB7B, CEP89, DAGLA, HMBS, RSPRY1, UBXN1, TPRA1, RGS3, HNRNPA0, CARD19, RELT, PRRC2C, ZBTB42, ZFP41, SDR39U1, MAPK14, PTMA, ELP6, WEE1, MESD,
FOXF2, BCL3, SON, ARL4A, GRPEL2, SPTB, SYNGR3, TOM1, ZFPM1, ZBTB3, ZNF584, ASTN2, TTI1, NADK, NASP, HSPA5, SGTA, RASSF1, RUSC1, JMJD4, GNPTAB, NFATC3, MED28, SPATA2L, ELMO2,
ABHD8, ZNF791, BTBD3, LMCD1, SIVA1, SRRM5, USP35, URGCP, CDYL, APOLD1, NT5C3B, DNAJC30, STX6, MAFK, CCS, SEMA4D, ZCCHC24, RRP7A, QRICH1, MTG2, ILF3, ARMC8, SIK3, PTPN21, RGS19,
PXDC1, ADAT3, INTS9, SETDB1, NCOA5, GMEB1, PITX1, MTFR2, VPS37C, NTMT1, SULT1A4, CCDC93, PPIL2, ATXN7L2, KIF20A, CDC25C, SLC25A44, MED9, NFYA, FBXO31, CBX8, BTG1, SIPA1, SPACA6, HSD17B7,
DNMBP, ILKAP, NFIL3, BRD1, NABP1, BTRC, MRTFA, ZSWIM1, CCDC127, RDH13, MOB3C, ASPSCR1, ARHGEF7, OTUD7B, TSC22D4, C8orf82, NLRX1, ARHGAP29, TMEM121, NR4A1, ERN1, CTDSPL, SLC25A38, ZSCAN9, TRPC4AP,
CMTM3, KCNG1, ZNF33B, PYM1, CWC25, MED19, RAB11FIP5, MICA, TPR, ING3, CCNG2, RELB, ZNRF1, MRPL16, DDX42, SMAGP, IER5L, LRRC20, NFKBID, PRRX2, KIAA1671, TICAM1, PSMC3IP, PET117, TPCN2,
EXOSC6, TJAP1, MAF1, PPM1D, SBNO2, AP4B1, CSDC2, SERTAD2, KMT2E, SMIM3, CDC25A, GNL3, LBX2, ESCO2, QTGAL, PICK1, RHPN1, SUN2, RBM23, SLC25A15, GMEB2, FASTK, RAB11FIP3, RBM22, ZNF134,
RBM15, CENPA, MAD2L2, FBXL18, CTIF, PIK3R3, WDR62, YEATS2, SAYSD1, STIL, SLC10A3, TP53INP1, ZNF71, TRIM32, CHST12, THG1L, CNOT11, SRPK2, CNOT1, RNF121, JARID2, PRPF4, RMND5B, THUMPD3, GNA12,
UBOX5, MRPL17, FAAP100, OSGIN1, DTNBP1, BHLHE40, PSMG2, ANKRD37, TEFM, CTCF, CNOT2, CIC, RECQL4, ZNF529, SNRNP35, GAS6, FTSJ3, ASB8, A1BG, C19orf12, TBCCD1, KIF5B, C5orf24, KLF2, XPO6,
INTS14, EPC1, MZF1, JDP2, ZNF346, MIB2, ADORA2B, KDM4A, WNT11, BRD2, CIAO1, PNMA6A, LMBR1L, MAPK8IP3, NUDT16, RIPOR2, PER1, SNAPC2, MIEN1, RELL1, PSEN1, RND3, MTERF1, SPEG, NAGK,
USP9X, GLI2, PXMP4, CEP78, TP53BP1, KIAA0930, SERPINB6, CIAPIN1, FHL2, MTHFR, DPEP3, IRF3, IFT22, ELOVL5, ARMC6, ULK1, HOXA11, POLDIP3, BORCS5, WWP2, FAM111A, YLPM1, ANAPC7, INHBA, CCDC134,
ABL2, SLC30A1, MAFA, LRRC42, PBXIP1, CLSTN3, SRC, MED7, SLC66A1, C6orf62, MINDY4, NECTIN4, UACA, SACK1H, C1orf159, RAD9A, DAB2, VPS37D, GLT8D1, KIF7, ZDHHC7, SELENOO, RPP14, HMOX2, B9D2,
PPRC1, MNT, DPF1, SLC27A1, MSL1, RGMB, ROGDI, NR2F2, CHMP1B, WDR5, TRIM35, ZBTB25, CNOT8, PYDC1, SDK1, R3HCC1, ELMO3, CCDC71, VANGL1, BCS1L, ASAP1, SRGAP2, METTL4, YTHDF3, SSU72,
FBXO42, ZNF672, CEP85, UPF2, TUT1, MAF, MAP3K11, SYDE1, RNF139, CLPX, UBTD1, CYP26B1, C2orf42, GOLGA4, ZBTB24, TBC1D20, CCDC28B, WIPI2, POLH, MLLT6, GNAI1, GOLGA2, TUBGCP6, NRF1, TGFBRAP1,
PLXNB1, PPP1R37, GGNBP2, CDC42SE1, SLC12A9, ZNF598, RELL2, MAP3K4, CLCN7, MYO9B, CCNB1, ZNF627, SLC2A6, CTSL, SCX, BRF1, ABCD4, DUSP11, NUP98, METTL22, GBA2, RAPH1, SYNGAP1, PPP4R2, COL1A1,
STK24, ANKRD40, KCTD15, RHEBL1, PRR14L, KLHL9, TRIP11, FAM217B, SLC61A1, ZNF526, HDAC6, MRPS5, UBE2K, THOC5, FBXO11, DHX30, TMEM41A, RAD54L2, COASY, IDI1, MANEAL, WDR91, PTGES2, MIA3, SMCO4,
CYB561D1, TLCD1, BRIX1, NOG, MOB3A, TXNL4B, TOP3A, VPS54, RLIM, ZNF514, USP42, ZBTB48, PDE7A, SHFL, SHOC1, VPS37B, TRAPPC3, DDX5, CUL4A, MPG, HTR1D, THAP3, ST6GALNAC5, RNF166, CDCA3,
MTF2, GOLPH3L, LRPAP1, PRR5L, EPM2AIP1, FLRT2, SMURF1, RAB9A, ELOVL1, VAPA, PIP4K2A, ZHX3, ZBED5, TEX264, CTNS, KRT33B, CRYGS, ZNF662, CEP250, KCTD10, GPR176, SF3B3, RUFY1, ANKRD52, DAB2IP,
ACSL3, DENR, IQSEC1, NUMBL, LIN37, TOR1B, PKD1, SDR42E1, TMEM138, CWC15, ZBED3, RUNDC1, C19orf73, PRKCZ, GORASP2, PPIE, TRAPPC12, LRRFIP2, FLT3LG, COMMD2, ARRB1, ZNF248, ZNF276, RALGAPA2, ZNF671,
MON1B, WASHC1, EIF4A3, HTD2, MLH3, MKS1, NUDT19, MAGEH1, FBXO44, ARIH2, PILRA, NGDN, UBR5, NIF3L1, ANKLE2, HMOX1, ZNF707, NOLC1, CRK, TMUB1, MRTFB, PHF12, MAN1B1, MAP3K14, COG3,
PDCD10, PIDD1, NSUN5, AP5S1, EGFL8, GINS3, METTL17, AGPAT4, TRMT10B, PPM1G, ZNF250, SAP30L, IL4R, PPM1A, TCF7L2, RPRD2, MUC4, CASC3, TRRAP, ETV2, STK16, PIGS, NANOS1, DEDD, CTC1,
KANK2, TTF1, SETD5, ANKS3, SEMA4B, TMEM53, RTCB, SSH3, INAFM2, EFNA3, HARBI1, LRFN3, TMED1, LTBR, C1D, EFL1, EPHB6, DOK7, CC2D1B, METTL23, DNASE1L2, LRCH3, FBXL12, ALG12, MTHFSD,
RNF217, KCNK5, SACK1G, ZBTB7A, ADAMTSL5, RMP64, GADD45A, NECTIN2, ROCK2, ACTR8, KDM5A, RXRA, WDR3, MFHAS1, RBM25, RNMT, TRAPPC1, PPP1R15B, PRKX, TCEANC2, TCF20, TPRG1L, SYTL4, ARHGEF12, CCNT1,
MPP2, ATAD5, ANTKMT, PTCH1, PRPSAP1, STRADA, UAP1, EIF4ENIF1, DKC1, GGA1, RAD54L, SNX8, SFMBT1, TRIM6-TRIM34, BRD3, ITGA5, CYB561D2, MFSD2A, ZNF347, KDM2B, MTA3, ZNF827, SLC35A4, FOXJ2, PGF,
AFDN, P3H4, PDP2, MAU2, ARPIN-AP3S2, RNF135, C21orf58, RABGAP1, NUDT8, RNF38, PIK3R4, SH3BP4, TBP, AKAP1, DCUN1D3, CNEP1R1, ARMCX2, PIAS1, SLC25A25, MCMBP, STK38, RNF227, FAM222B, MFAP3L, YIPF5,
SIPA1L1, NTHL1, MINK1, HEXIM2, FASN, DLGAP4, KLF6, C17orf67, MSH6, SLC29A3, FAM219B, STX4, AP5Z1, ZBED4, ATF7IP, NDUFS2, ALAS1, EZH2, DSTYK, GSKIP, SETD1B, ALKBH2, ZKSCAN5, KLF11, PUSL1,
KNSTRN, MC1R, RNF41, INO80, ELF4, TBPL1, SNX33, FIZ1, ALDH3B1, GLIS2, ZNF24, DBF4, SH3D19, NOTCH2NLC, RSRP1, WIPF2, PCYT2, TUBB6, NOTCH3, ZKSCAN2, C1GALT1, SYNGR2, COQ8B, SPTLC2, STN1,
SCHIP1, COLEC11, PRELID3A, GCNT1, MYRF, PAFAH1B2, EED, TNFAIP1, RABL6, FBXO2, NR2C2, LMNA, TMEM187, ANKRD13D, TMEM51, ZNF768, JADE2, GTSE1, RBL1, SDC1, CCDC85C, REV1, CFLAR, EEF1AKMT4, HYAL2,
CNPPD1, VEGFA, ZNF282, ALOX5, ING4, TYSND1, EIF1AD, CXCL14, DENND5B, BRD9, ZNF821, TARS2, SDHA, PSD4, RNF19B, CENPI, GPHN, RUNX1, ARRDC2, SWSAP1, GINS1, ARPC5L, FZD5, MRPL30, KLHDC2,
ZBED8L, KLHL21, SLC52A2, WDR48, FBXO10, EID2B, ZNF749, SNRPB, PDF, STON2, RAB15, HACL2, PBDC1, ZNF239, MRPL55, CIAO3, PDK2, RBBP5, PDCL, DHX33, ABHD6, SMARCAD1, LRRC45, HSPA14, EID2,
AMOTL1, IL10RB, ZNF592, TM7SF2, RDH14, DTD1, C3orf18, CDAN1, SPNS1, FAM43A, CLCN6, SH3RF3, EP300, KCNK1, GRB10, MICAL3, CLTC, KCTD21, DUSP16, DOLK, ZNF644, ZNF8, PHLDB2, NKX3-2, CDK13,
INPP5J, ARHGEF11, PDLIM1, FOSL1, NT5C, ABHD15, AK8, CCNB2, PHC3, MOAP1, MED4, ZDHHC6, TREH, UBE2C, BLM, AGTRAP, APBB1, C6orf89, SAFB2, SDF2, ZNF778, FNBP4, CHST2, HOXB7, P3H1,
RCE1, CDR2, CERS4, ZC3H10, DCTN5, USP20, DCP1B, TPST1, VPS33A, SNX2, ANKRD50, INCENP, POGK, TMEM127, R3HCC1L, GPR39, RNF31, PLEKHO2, DLK2, AHNAK2, IREB2, PDCD11, CHCHD4, TMEM234, DHX32,
ARRDC1, VASN, HERC2, SGMS1, ZNF580, SUSD6, PDPR, DDX28, ZNF789, NAGLU, IQCC, PRXL2C, LRFN1, DEDD2, MOCS3, SIL1, ZFYVE1, ZSCAN32, ARID3A, HOXA7, FAM47E-STBD1, DCAF12, COG8, PRR12, PARD3,
MDM4, FANCF, CTTNBP2NL, ZNF275, KLF3, RUNX2, MPHOSPH9, PLXNA3, SLC25A12, TMPRSS5, STARD10, GTF2B, SMAD7, CCDC14, ERCC6, STX5, DCAF16, PPCDC, GPC2, ECI1, TRABD2B, NUDT18, ZNF189, TRIM41, INTS11,
MXD4, CENPE, CNBD2, AGO2, PLCG1, DENND4A, PHF5A, RGCC, THAP8, LDLRAD4, ADD1, RASGEF1C, PTPN3, KAT14, CHRAC1, GIT1, LSM2, GPRASP2, MFNG, EXD3, BIRC6, MAMSTR, CCDC97, ZFP91, LRRC27,
FBXO25, PLEC, SLC9A8, KMT2B, ACSF3, ATP6V0D1, ITPKA, IMPDH1, ISCA1, PEAK1, KIF3C, PHETA1, SLC1A4, ZNF146, TEPSIN, SGF29, TLE3, DERPC, ZNF764, NFKBIZ, PAFAH1B3, LRRC57, KPNA6, OTUB2, B3GALT6,
C1orf52, BET1L, DECR2, CUTC, POMT2, VLDLR, TM2D3, ZNF688, POLD4, LCMT1, POMZP3, LSMEM2, IL15, NCKAP5L, UBAP2L, ENGASE, FUT8, MAP3K2, GLYCTK, PEX16, MYO7A, TWIST2, NLE1, CPLANE1, CENPL,
TLN1, SH3TC1, CROCC, CCDC43, EPB41L4B, ZNF589, ZNF775, HDDC3, ARRDC3, RAD51D, BMPR2, LRRC1, MUC1, ATXN7L3, ITPRIP, TRAK1, TMEM25, PCNT, RBFOX2, CELSR3, GTF2H2, VRK3, KCTD11, CGGBP1, MRI1,
TMEM170A, LAMTOR4, IFRD2, RMND1, PIP4K2B, CERT1, TIGD6, AGO3, GPATCH8, DOHH, LRRN2, TBC1D17, RHBDF1, PWP2, TBC1D22B, BCORL1, SLC25A32, ERBIN, THOC6, ZNF511, RAB11FIP1, YOD1, AREL1, SMNDC1, NPRL2,
HOXC6, TBC1D22A, IRX3, SRSF3, SMCHD1, EME1, DYSF, JMJD7-PLA2G4B, DPF2, ZBTB39, KLC4, CLUH, DSEL, AGGF1, POLD3, WDR35, PRKD1, TNS1, BCAT2, GSPT2, TAB1, KMT2A, BTN2A2, DLC1, USP21,
AXIN2, UNC50, ZNF337, CYB561, DHX37, SFT2D2, ALPK2, DEMA1, ZNF414, STK11IP, PHAX, EXT1, BPTF, HEXD, MB21D2, LEMD2, PDGFRB, TRIM68, CPT2, IPO13, KLHDC8B, MEIS1, TMEM92, PINK1, ZNF316,
AKAP13, CDK5R1, AVL9, CNOT6, RSF1, ZNF783, TAF6L, COQ9, ACVR1B, ZNF324, RRP12, SETX, MTOR, TYK2, DENND5A, ARHGEF28, GAS2L1, USP37, ZBTB26, ALG2, DDX54, EVL, SLPI, ZFYVE21, SATB2,
FNBP1, TEX10, ZNF12, OCEL1, XPO7, ZNF692, PWWP3A, RIC8B, SLC30A3, TM2D2, FUT4, PIGW, MLYCD, FEM1C, ELMOD3, FAM120C, HECTD4, NR6A1, PIK3R1, LMNB1, GRIN2C, NUP42, RPS14, SMOX, KLHL22,
C1orf174, MRPS11, CNOT12, USP1, RNF185, DHX34, AGAP6, UNC119, SCAMP5, SEC22A, KIF2A, NRBF2, MED26, ATP6V1B2, TIFA, FSD1, RAB40B, DAND5, HOXC10, CTR9, ATG16L1, FAM241B, EXOG, BUD13, SNIP1,
ZNF667, ARHGEF26, MTCL1, DCLK2, CRMP1, ZSWIM6, SLC20A1, BLACAT1, CCDC77, TFEB, TOPORS, GJB3, ANKRD13B, LRRC75B, PAX5, ZNF850, KSR1, DNMT3B, NXPE3, LTO1, MAP3K9, MED31, GLS2, CACNA1A, YJU2,
LZTR1, IRGQ, OSBPL5, GGTLC2, DEGS1, DHRS13, KTN1, COMTD1, KCTD20, LIN54, DHDH, TRAF6, RILPL1, ACKR3, KIF26A, TNK2, GEMIN6, SLC35F6, ADGRG1, FAM219A, SMIM10L1, TPBG, SHROOM1, WDR13, IVD,
DVL1, AP3S2, NIPBL, TMEM120B, BCOR, PRDM15, RB1CC1, SSUH2, WDR27, STK36, USP7, WDR25, SSBP2, PPP6R2, NOA1, SSBP4, IKZF5, HNRNPD, SPATA12, CDK11B, CLSPN, RCAN3, WNT5A, C8orf76, NECAP2,
ZNF641, MCAM, DHX8, ACYP2, SUPT20H, ANKRD1, FOXP1, VPS26B, WDR76, TRAF5, AMOTL2, MYD88, EMC9, CENPX, ZNF549, ZNF281, DIRAS1, CLK3, AUTS2, NFX1, NUAK2, NUP153, PAXBP1, NCAPH, ZNF467,
TRIM65, LENG8, AJUBA, ZSCAN22, GCLC, MAT2A, HILPDA, F2RL2, PPP4C, FBXL19, EDC3, ANKRD49, ZNF212, ABHD11, CLDN15, RUBCN, RSBN1L, BDNF, STARD13, NEFL, STX1A, PINX1, DYNC1H1, ACVR2B, TIMM8A,
N4BP2L2, DCAF10, PLEKHM1, INPP4A, ARHGEF25, PNRC2, ARHGAP12, HDAC11, DCHS2, ZNF513, LSM14A, VIRMA, DELE1, DTX4, C19orf47, ZNF28, RASSF8, STK17B, PDGFB, EEFSEC, ZNF706, SPIRE2, HNRNPR, NUP214, CHST1,
SRP68, KANSL1, ACP6, STOML1, ZNF653, DPYSL5, KANSL3, FCHO1, EMC2, NRIP1, TMEM268, PTCD1, TP73, MAPK1IP1L, CBY1, ATF4, HENMT1, ARMC5, XRCC3, CTNND1, FOXJ3, STX3, STK39, BNIP2, PHGDH,
NEDD9, VHL, FCSK, C16orf95, ZNF518B, TMEM132A, FZD7, FBLL1, ZDHHC12, INSIG2, DUSP14, KCNH2, B4GALT1, RHOBTB1, SYNGR1, NUAK1, ENTPD6, B3GAT3, STX10, ANKRD34A, KDM4B, CABIN1, SLC10A7, ZNF524, PCGF3,
ZNF331, CDYL2, RAP1GAP2, SMAD5, GSTT2, TAF15, BMPR1B, RAD17, CDK5R2, CEP152, SLC35E1, MVB12B, NPIPA2, PARD6A, MYLIP, NAXD, RAB34, LARP4B, FAM193A, PDE2A, STAU1, TTLL3, TBL1X, GNB3, PRIMPOL,
GTF3C1, TMEM143, TRIM13, TAF4, AKAP9, PDZD2, ATP9B, ZNF470, PCGF1, CCDC117, SS18, PIKFYVE, CEP57, IPPK, ARAP2, ACBD3, BUB3, WDHD1, SYNRG, PNKP, MYO10, TUT4, COIL, NES, WDR74,
PURB, RBFA, ASB13, PFKM, KIF24, LPIN3, ACOT4, TAF1C, MECP2, F2RL1, RAB20, TLCD3A, ZSCAN18, CNKSR3
